# LJP009 A549 24H-vorinostat-10

Organism: Homo sapiens
Source: Enrichr library LINCS L1000 Chem Pert
Set type: genes differentially expressed after treatment with a drug or compound
Resource: https://clue.io/

Up-regulated or higher (113):
UCP2, CD9, PTPN1, GMCL1, ISG15, H1-2, JARID2, ZFP36, VNN1, PLA2G15, MAF, HLA-B, ABAT, CLIC4, MSMO1, IFIT1, SELENOP, SPINK2, TIMP3, IFI30, WDR47, SORT1, TUBB4A, GRN, H2BC5,
GNAI2, ADIRF, NR4A1, CCNG2, MPC1, KRT23, NPC1, LIPA, KLHL24, DHCR24, MLF1, KLF4, BIK, TNNT1, PCMT1, EZR, RHOA, WIPI1, FOSB, FOLR1, PRKCZ, SERINC3, H2BC12L, TM7SF2, TPST2,
FUCA1, H2BC9, ENPP4, IFI6, HECA, TXNIP, RBKS, HLA-E, H2BC6, LGMN, H2BC12, GM2A, ATF3, MT1X, INSIG1, AOC1, EFNB2, TUFT1, TIMP2, NDRG1, FAM117A, PRKAR2B, H2BC21, IFI27, OAT,
RUBCN, STAT3, CLDN7, RRAGC, CDKN1C, NEU1, DNAJB2, SC5D, CDKN1A, ALDOC, H4C8, FADS3, SKIC2, SMPD1, MAN1A1, SCD, RNF24, ATP6V1D, CAP1, SDC4, H2BC7, H2AC6, WASHC4, CYP51A1, MAP7,
H3C10, SKAP2, FOXO4, WDTC1, AAMDC, TPP1, H2BC4, ASMTL, DUSP10, CITED2, DHCR7, NFIL3, CHGB

Down-regulated or lower (121):
- UBE2E3 (ubiquitin conjugating enzyme E2 E3)
- TLE1 (TLE family member 1, transcriptional corepressor)
- LMNB1 (lamin B1)
- CA12 (carbonic anhydrase 12)
- SLC47A1 (solute carrier family 47 member 1)
- SENP6 (SUMO specific peptidase 6)
- CXCL5 (C-X-C motif chemokine ligand 5)
- XPO7 (exportin 7)
- IL1R2 (interleukin 1 receptor type 2)
- STEAP1 (STEAP family member 1)
- AGR2 (anterior gradient 2, protein disulphide isomerase family member)
- CAPN2 (calpain 2)
- TFPI (tissue factor pathway inhibitor)
- PLK1 (polo like kinase 1)
- TM4SF1 (transmembrane 4 L six family member 1)
- SREK1 (splicing regulatory glutamic acid and lysine rich protein 1)
- ALDH3A1 (aldehyde dehydrogenase 3 family member A1)
- ROBO1 (roundabout guidance receptor 1)
- IPO5 (importin 5)
- TPM1 (tropomyosin 1)
- IGFBP2 (insulin like growth factor binding protein 2)
- NT5E (5'-nucleotidase ecto)
- DLG5 (discs large MAGUK scaffold protein 5)
- TIMCC (TIM double twin CX3C motif chaperone)
- SERPINA1 (serpin family A member 1)
- XBP1 (X-box binding protein 1)
- SHCBP1 (SHC binding and spindle associated 1)
- NTS (neurotensin)
- NR2F6 (nuclear receptor subfamily 2 group F member 6)
- COL4A5 (collagen type IV alpha 5 chain)
- TP53I3 (tumor protein p53 inducible protein 3)
- TYMS (thymidylate synthetase)
- CYP24A1 (cytochrome P450 family 24 subfamily A member 1)
- DERA (deoxyribose-phosphate aldolase)
- SPRY2 (sprouty RTK signaling antagonist 2)
- NBN (nibrin)
- LAMB1 (laminin subunit beta 1)
- PHKA1 (phosphorylase kinase regulatory subunit alpha 1)
- MCM3 (minichromosome maintenance complex component 3)
- COL4A2 (collagen type IV alpha 2 chain)
- UBE2C (ubiquitin conjugating enzyme E2 C)
- COL4A1 (collagen type IV alpha 1 chain)
- MOXD1 (monooxygenase DBH like 1)
- KYNU (kynureninase)
- MLPH (melanophilin)
- MRPL15 (mitochondrial ribosomal protein L15)
- CRYZ (crystallin zeta)
- SYNCRIP (synaptotagmin binding cytoplasmic RNA interacting protein)
- PON2 (paraoxonase 2)
- SRC (SRC proto-oncogene, non-receptor tyrosine kinase)
- PAICS (phosphoribosylaminoimidazole carboxylase and phosphoribosylaminoimidazolesuccinocarboxamide synthase)
- IARS1 (isoleucyl-tRNA synthetase 1)
- PFAS (phosphoribosylformylglycinamidine synthase)
- MCM5 (minichromosome maintenance complex component 5)
- AKR1B10 (aldo-keto reductase family 1 member B10)
- SORBS3 (sorbin and SH3 domain containing 3)
- ZWINT (ZW10 interacting kinetochore protein)
- FOXM1 (forkhead box M1)
- CDK1 (cyclin dependent kinase 1)
- FANCL (FA complementation group L)
- HDGFL3 (HDGF like 3)
- GTF3A (general transcription factor IIIA)
- DUSP4 (dual specificity phosphatase 4)
- FGB (fibrinogen beta chain)
- KEAP1 (kelch like ECH associated protein 1)
- HSPE1 (heat shock protein family E (Hsp10) member 1)
- CCNA2 (cyclin A2)
- COL18A1 (collagen type XVIII alpha 1 chain)
- ECT2 (epithelial cell transforming 2)
- AKR1C1 (aldo-keto reductase family 1 member C1)
- FNDC3B (fibronectin type III domain containing 3B)
- NRIP1 (nuclear receptor interacting protein 1)
- NETO2 (neuropilin and tolloid like 2)
- POLE2 (DNA polymerase epsilon 2, accessory subunit)
- LAMC1 (laminin subunit gamma 1)
- UGDH (UDP-glucose 6-dehydrogenase)
- DHRS3 (dehydrogenase/reductase 3)
- ECPAS (Ecm29 proteasome adaptor and scaffold)
- GNG11 (G protein subunit gamma 11)
- RAD23B (RAD23 nucleotide excision repair protein B)
- ANXA1 (annexin A1)
- CSGALNACT1 (chondroitin sulfate N-acetylgalactosaminyltransferase 1)
- MTHFD1 (methylenetetrahydrofolate dehydrogenase, cyclohydrolase and formyltetrahydrofolate synthetase 1)
- APOD (apolipoprotein D)
- CCL2 (C-C motif chemokine ligand 2)
- ADM (adrenomedullin)
- PLBD1 (phospholipase B domain containing 1)
- PDE4D (phosphodiesterase 4D)
- NIBAN1 (niban apoptosis regulator 1)
- IGF2BP3 (insulin like growth factor 2 mRNA binding protein 3)
- DCTD (dCMP deaminase)
- MLLT11 (MLLT11 transcription factor 7 cofactor)
- TGFBI (transforming growth factor beta induced)
- CXCL14 (C-X-C motif chemokine ligand 14)
- RCN1 (reticulocalbin 1)
- SRM (spermidine synthase)
- ALDH5A1 (aldehyde dehydrogenase 5 family member A1)
- EDN1 (endothelin 1)
- TSKU (tsukushi, small leucine rich proteoglycan)
- CXCL11 (C-X-C motif chemokine ligand 11)
- LPAR6 (lysophosphatidic acid receptor 6)
- SLCO1B3 (solute carrier organic anion transporter family member 1B3)
- UBE2E1 (ubiquitin conjugating enzyme E2 E1)
- HNRNPA3 (heterogeneous nuclear ribonucleoprotein A3)
- NSMAF (neutral sphingomyelinase activation associated factor)
- COL5A2 (collagen type V alpha 2 chain)
- COL4A6 (collagen type IV alpha 6 chain)
- NPAS2 (neuronal PAS domain protein 2)
- CENPA (centromere protein A)
- SLC7A11 (solute carrier family 7 member 11)
- RIPOR2 (RHO family interacting cell polarization regulator 2)
- MUC5B (mucin 5B, oligomeric mucus/gel-forming)
- TRIP13 (thyroid hormone receptor interactor 13)
- EMP3 (epithelial membrane protein 3 (MAM blood group))
- SRSF7 (serine and arginine rich splicing factor 7)
- PLOD2 (procollagen-lysine,2-oxoglutarate 5-dioxygenase 2)
- PRSS23 (serine protease 23)
- PGD (phosphogluconate dehydrogenase)
- RBMS1 (RNA binding motif single stranded interacting protein 1)
- HJURP (Holliday junction recognition protein)
- DKK1 (dickkopf Wnt signaling pathway inhibitor 1)
